AK016444 experiment 16
Mus musculus, LncRNA2Target, expression changes after lncRNA knockdown or overexpression

Genes that go up (1490):
Rilpl1, Myh2, Rcn2, Dap, Rpn1, Galnt7, Jund, Plce1, Doc2a, Dctn6, Crlf2, Lama1, Prc1, Cd276, Rab31, Srgap3, Specc1, Plpp1, Prmt2, Ptger4, Rnd3, Inhbb, Adss, Pip4p2, Adcyap1r1,
Cdyl, Pak1, Slc12a8, Mras, Plcd1, Meg3, Atf4, Abca8b, Mgat2, Ccn3, Lox, Fam20c, Cdca4, Or8b12i, Sh3bgrl3, Leprotl1, Leprot, Rgs10, Strn3, Tram1, Maged2, Fibin, Atp8b2, Trim46, Naalad2,
Tpm2, Tmem45a, Creb3l4, Cd9, Emp1, Sar1a, Klk1b21, Anxa5, Rem1, Mapre2, Manf, Clic4, Olr1, Cspg4, Zbtb47, Scara3, Sfxn3, Slc4a3, Acot9, Zfp521, Mmp11, Ripor2, Efna4, Rab23, Gadd45g,
Cdc42ep3, Hivep2, Trim47, Myadm, Unc13a, Acvrl1, Pwp1, Cmah, Akt3, Rbms1, Guca2b, Slc6a6, Tubb5, Trac, Zfp90, Prnp, Skap2, Kcnd1, Invs, Atxn1, Zdhhc8, Yap1, Sphk1, Adgra2, Plxnb2,
Cxcl5, Map6, Pdzrn3, Ephb2, Rhoj, Mxra8, Tbrg1, C1ql1, Gstm4, Igdcc4, Rexo2, Ptgir, Zfpm2, Zfp275, Asap1, Fhl2, Inhba, Fzd2, Nt5c, Plcb4, Eng, Camk2g, Tctn2, Mical1, Rsrp1,
Thyn1, Auts2, Hip1, Samd4, Acsl5, Wnt2, Esr1, Rad51, Trpv2, Banp, Marcks, Cnn1, Ubr1, Hdgfl3, Sgca, Tbc1d19, Fmod, Slit2, Gli2, Cntnap4, Nme5, Stx2, Rian, B4galt4, Cacna1a,
Snx18, Plekho2, Traf5, Ptprz1, Mtpn, Apaf1, Cyp3a44, Cryab, Cyb561, Rnf20, Melk, Rai14, Htra2, Jdp2, Tm7sf3, Serpinb1a, Cd81, Itgb2l, Sptlc2, Barx2, Col16a1, Clint1, Amhr2, Erp44, Serpine2,
Prg4, Chmp1b2, Hbegf, Hip1r, Nkd1, Ahi1, Prdx4, Syne1, Cdh15, Calu, Trim3, Epb41l4a, Etv5, Ripk3, Ces1c, Srfbp1, Slco3a1, Plec, Pot1a, Axl, Lrrfip1, Pakap, Speer3, Sf3b6, Cibar1,
Vpreb3, Pfn2, Rnf32, Tfec, Map1b, Vopp1, Hdac5, Efnb2, Adamtsl5, Plekhg2, Slco2a1, Gpr137b, Erbb2, Fbln5, Zfp46, Myl9, Pde4a, Esd, Tagln, Elf1, Tm4sf1, Padi3, Irx1, Tex10, Ptx3,
Mpl, Cklf, 1500002F19Rik, Ankrd1, Kcne4, Myo9b, Nop16, Cryzl2, Guca1b, Arhgap20, Kif2a, Tmem39a, Ryk, Nenf, Tnip2, Cldn10, Igf2bp2, Zfp759, Homer3, Tcf12, Hspa5, Kctd11, Lysmd2, Meis1, Or13c7c,
Top1mt, Myo1b, Gmfg-ps, Pea15a, Mfsd1, Itpr3, Thbs1, Slc6a17, Ap3m2, Sncg, Parva, Gm6607, Cltb, Abracl, Spata6, Fgf7, St6gal1, Adh7, Ch25h, Luc7l3, Slc30a7, Parp8, Krtap12-1, Dpp8, Mns1,
Foxa3, Slamf9, Wdr81, Asnsd1, Pdpn, Tnfrsf1b, Grhl2, Akirin2, Fzd7, Kif3c, Basp1, Pask, Antxr1, Dusp12, Lmcd1, Or4e2, Grin3b, Grid2ip, Ntn1, Dkk3, Col8a1, Chrnb1, Spsb2, Tmtc4, Rictor,
Zzz3, Ppp1r14a, Aebp2, Tpte, Palld, Rnh1, Tpm4, Stx8, Cda, Aars1, Rnf2, Krcc1, Armcx1, Tmem123, Ugdh, Pnck, Thy1, Nlgn2, Fkbp10, Slc6a9, Dhrs2, Gas5, Kras, Pard6a, Nde1,
Adcy7, Smad7, Myo7a, Avpr1a, F3, Ccdc166, Fer, Plxdc2, Crybg3, Chrna7, Rrm2, Gpr153, Eprs1, Nkd2, Nusap1, Inpp5b, Mapk12, Rpf1, Lrrk2, Ccdc136, Lima1, Smim14, Bco1, Plekha2, Abi3bp,
Usp39, Zfp105, Fli1, Limch1, Gtf2h1, Rassf1, Smad4, Catsper1, Apbb2, Pdlim1, Cd59a, Bicd2, Crim1, Adgrd1, Il18, Gjb2, Armc7, Smarcd3, Cacna2d2, Cald1, Nae1, Ifrd1, Cenpo, Mb, Bace1,
Ccdc102a, Aldh18a1, Slc67a1, Mesd, Il1r1, Igf2bp3, Abcc1, Kpnb1, Tmem165, Card14, Anapc4, Pla2g4a, Ahcyl1, Eras, Chst2, Dock7, Krtap21-1, Pvr, Armc10, Evi2a, Col2a1, Wnt5a, Pcolce2, Tfpi2, Haus6,
Mvb12b, Taok3, Gadd45a, F2r, Map1s, Pias2, Lman1, Rrp15, Aebp1, Arf2, Rps6ka4, Hdac7, Tgif1, Pi15, Myl12a, Itsn1, Kcnn2, Krt5, Hamp2, Prkar1b, Tesmin, Tpd52l1, Spry2, Pdlim2, Dnajc8,
Ajuba, Fbn2, Acot2, Timp3, Msn, Acsl4, Anxa3, Ins1, Efhd2, Cyba, Irx2, Tmsb4x, Gm12663, Adam19, Ctrl, Akap12, Tmcc2, Hoxa1, Bcat1, Lasp1, Slc38a1, Lamp1, Arl8a, Gnat2, Snap29,
Cacna1b, Nav2, Med6, Itgb1, Krit1, Cenpc1, Mmgt2, Eps8l2, Naglu, Selenoh, Itga9, Zfp281, Dstn, Arl4d, Rab27b, Pop4, Mylip, Actc1, Phtf1, Sytl1, Spp1, Magohb, Uqcc2, Lamc2, Ptgr1,
Cers5, Cemip, Psat1, Tlr4, Tcap, Pdk3, Ica1, Snta1, Cavin3, Vangl2, Ube2t, Emb, Ugcg, Arhgdib, Ranbp1, Degs1, Cttn, Tnmd, Stx7, Ly96, Faim, Klc1, Atf7, Ccn4, Ift57,
Dusp13, Ostf1, Rhoq, Prl4a1, Atp1b1, Steap1, B9d1, Zdhhc12, Ndn, Trip6, Igkv12-46, Nectin2, Csn1s2b, Zfp937, Ptprt, Spop, Grem1, Tug1, Hexb, Rttn, Avil, Cd180, Batf2, Havcr2, Slc20a1,
Ncs1, E2f6, Mmp23, Csgalnact2, Clec5a, Anxa4, Enpp1, Trib2, Tmem128, Eln, Acta2, Syt17, Niban1, Enpp3, Sars2, Psg23, Jkampl, Rassf2, Man2a1, Vcam1, Iglc1, Spata19, Cited2, Col14a1, Gnb4,
Cep295nl, Selenow, Sec13, Psmd8, F2rl1, Krtcap2, Nap1l1, Sumo3, Fstl1, Slc37a3, LTO1, Sdc3, 1700010I14Rik, Slc34a1, Fam13c, Pkia, Dclk1, Ndfip2, Slc16a8, Ptprf, Rab18, Foxp1, Swap70, Ctps1, Klk1b24,
Cngb1, Cpne2, Il10rb, H2-Ob, Tiprl, Calhm5, Nsg2, Mfhas1, Nhsl3, Actg2, H2-Eb1, Ehbp1l1, Ddah2, Clmp, Dnajb4, Pappa, Rasl11b, Thbs2, Siae, Myo1c, Flnc, Cyth3, Loxl2, Cbarp, Bmp2k,
Tcea3, Fam174b, Cst6, Slc44a2, Ggta1, Stam2, Gm20559, Plxna1, Ltbp2, Pmepa1, Acvr2a, Snhg6, Capn2, Suv39h2, Tbpl1, Gp1bb, Trim16, Chmp5, Ly6i, Actr2, Dlg5, St3gal2, Armcx2, Tmem37, Tspan4,
Pde2a, Actn4, Ebna1bp2, Enah, Slc30a4, Copz2, Sfrp1, Atp6ap2, Renbp, Pold1, Klf2, Bcas2, Ephb3, Ncam1, Eid1, Trib3, Sprr3, Etv4, Zfp239, Cstpp1, Aoc1, Slc7a5, Cxcl17, Tmc4, Mok,
Tgfbi, Plat, Ccdc34, Slc3a2, Cln8, Decr2, Oosp1, Coro1c, Arhgef28, Rars1, Dnajc5b, Exoc1, Farp1, Clasp2, Rnft1, Asns, Nagk, Gas2, Dtna, Lpo, Sp100, Slc1a4, Nek6, Tnfaip2, Nedd9,
Septin8, Papss2, Myh9, Glce, Rcan3, Tll1, Dpysl3, Ctdp1, Stard3nl, Ostc, Adam10, Eps8, Psph, Dlg3, Adamts4, Smoc2, Emp2, Rcc2, Egfl8, Litaf, Rsu1, Tex19.2, Bcl10, Snx5, Prodh2,
5730408K05Rik, Kctd2, Rcn3, Wdr54, Panx1, Fn1, Pou3f2, Pmaip1, Ahnak, Serpina1c, Cyfip1, Il1rn, Socs5, Chic2, Cygb, Tspyl4, Slc2a10, Bnip2, Hgf, Lsp1, Sf3b3, Strc, Septin7, Dlg1, Atp1a1,
Creb3l2, Krt81, Id4, Nhsl1, Ccl11, Stx12, Plac8, Adamts1, Ints8, Tes, Galk1, Cct8, Ecel1, Pdia5, Angptl7, Sbf2, Id3, Polk, Ppp1r18, Dvl1, Vasn, Csrp1, Lrp1, Glipr1, Xpot,
Ric8a, Myom1, Hif1a, Trim27, Sap30l, Pls3, Lbh, Entpd7, Bmp1, Kdelr2, Tcfl5, Iqgap1, Arhgdig, Sgce, Jak2, Oat, Snx1, Zfp944, Rock1, Fez1, Zdhhc16, Nox4, Trim59, Sfrp2, Pkd2,
Enoph1, Arl6, Zfp593, Dapp1, Sec23a, Atp11a, Nucb2, Rgs16, Phlpp1, Slc39a11, Kpna4, Ctsk, Hmces, Gpr85, Cbfb, Txndc16, Medag, Scgb3a1, Ttll1, Snap23, Slc7a3, Tubb3, Neat1, Zfp296, H19,
Mlh3, Fmr1, Epb41l3, Scg2, Scel, Gja10, Gabbr1, Trip13, Derl3, Cacna1c, Ramp1, Kif17, Serpinb6c, Ascc2, Lgalsl, Nectin3, Grik2, Flna, Snx20, Dact1, Clk1, Ptprb, Agfg1, Slc15a4, Zfp286,
Sin3b, Twf1, Timd2, Myo1h, Gpr180, Arpc2, Zfp654, Tceal8, Mustn1, Snai2, Baiap2l1, Wwc2, Acvr1, Tmem151b, Plk4, Wnt7b, Ifit2, Fhit, Aig1, Capg, Nprl3, Klhl11, Sox11, Dnajb11, Gadd45b,
Hs2st1, Csrp2, Ccn2, Rerg, Tagln2, Spmap2, Ndc80, Fmnl3, Vat1, Rab32, Tm9sf2, Ddit3, Gpx1, Ret, Mrpl52, Tmeff1, Lrrk1, Depdc7, Zfp54, Krtap9-22, Jam2, Cryl1, Dst, Prkd3, Runx1,
Anxa1, Appl1, Gask1b, Rab28, Ap2a2, Crabp2, Prkca, Ccnd1, Tle6, Nans, Rab29, Rcn1, Thpo, Pip4k2a, Crip1, Rad1, Ralbp1, Dpysl2, Vim, Cgref1, Zfpm1, Pdgfa, Glis2, Pstpip1, Asah1,
Arl4c, Tbxa2r, Plcl2, Gjb5, Opn4, Sri, AU021092, Grem2, Cebpd, Ccr1l1, Tafa5, Ska2, Plaur, Ncoa3, Fbn1, Gpx7, Cryba2, Meis3, Loxl3, Ptprg, Emd, Dach2, Golim4, Slc25a37, Smc5,
Rab2a, Nedd1, Dnah1, Cdh10, Oxct2a, Timp1, Mfsd6, Tex15, Rnf13, Sipa1l2, Map4, Itgbl1, Nup85, Ccr3, Slc6a8, Smad1, Nr1h4, Col12a1, Noc3l, Uap1l1, Plekha1, Ackr3, Scnn1a, Zdhhc14, Hoxd8,
Pck2, Gpc3, Hpgds, Itgav, Slc7a11, Rin1, Npc1, Ms4a3, Vps16, Sema3c, Tmem263, Sema7a, Bok, Zfp37, Rock2, Boc, Rccd1, Zfp518b, Ccn5, Nap1l3, Adam9, Lsm10, Zfp329, Dbf4, Fignl1,
Zdhhc20, Csgalnact1, Glipr2, Epdr1, Sh3bgr, Elk3, P4ha2, Arrdc1, Otulinl, Taf1a, Ror1, Serpinb6a, Cmtm3, Niban2, Nqo1, Fbp2, Gns, Lpp, Hmga2, Nat2, Erf, Soat1, Tnk2, Eno3, Utp18,
Cyb5r1, Cfdp1, Txndc5, Pold4, Sec24d, Gnai3, Tcl1b1, Gars1, Il1rl1, Ezr, Hes1, Zfp119a, Chst14, Prss23, Ifnar1, Ggcx, Cap2, Pdgfrb, Traf2, Nars1, Gjc1, P4ha1, Rnaseh1, Wdhd1, Ehd3,
Tmem47, Ndel1, Dnmt3l, Cdk2, Selenof, Stxbp4, Hhatl, Cstb, Arhgef10, Nrip2, Aopep, Actn1, Mthfr, Mfap5, Rhbdd1, Lmod1, Rprd1a, Svil, Ccdc127, Tmod3, Slc35f5, Kif5b, Slc16a11, Habp2, Copb2,
Cmtm7, Hells, Ca8, Sox13, Hck, Has2, Efemp2, Tiam1, Gtpbp2, Cds2, Lpin3, Sqstm1, Vmp1, Mapk7, Dnajc10, Dennd5a, Pdgfc, Plxnc1, Tpd52, Gpatch4, Sh3gl3, Gcm1, Tjp1, Zfp260, Ctla2a,
Zwilch, Calhm2, Map4k5, Or51b6, Sumf1, Mkrn1, Pms2, Ly6a, Rfc5, Rasl12, Serf1, Ddc, Myo1d, Frmd6, Sox9, Scpep1, Mthfd2, Angpt4, Wipf1, Dock6, Adm, Camkk1, Zfp622, Ifngr2, Ndrg4,
Rgs4, Selenom, Cyp1b1, Tbcb, Mlf1, Sdc2, Csf2rb2, Spart, Ldlrad4, Nfatc1, Wee1, Pard6g, Zfp322a, Fkbp11, Irx3, Arhgef2, Crlf3, Msi1, Galns, Tnfrsf12a, Rnf128, Ctsl, Crlf1, Galnt16, Rxylt1,
Mycbpap, Ddx50, Sash3, Tmem19, Sirpa, Rflnb, Sh3yl1, Prr13, Csf3r, Bin1, Apoh, Tspan6, Osmr, Hook2, Nudt4, Serinc3, Atp6v0e2, Fbln2, Pcnx4, Ces4a, Cpne6, Recql4, Kctd10, Hsd17b1, Grb14,
Trio, Adcy3, Tceal9, Lims1, Lbr, Psip1, Trim17, Metrnl, Ccl7, Nrcam, Chac1, Myo5a, Slc25a13, Lefty1, Fes, Nipsnap3b, C1qtnf3, Nfxl1, Flnb, Enc1, AI413582, Stk10, B4galt6, Tenm3, Stx1a,
Mdfic, Tek, Ankib1, Ipo5, Vwa5a, Pbx3, Bmp10, Timp2, Tspan2, Csf1, Nupr1, Ttc39b, Cnn2, Tnfaip1, Ctnnb1, Ppp1r21, Mrtfa, BC028528, Klf4, Lats2, Tceal1, P3h4, Tln1, Zfy2, Ccl8,
Nudcd1, Myof, Ca9, Lamb2, Fosl1, Ptgs1, Dtl, Rab3il1, Rbpj, Phldb2, Rnf157, Gfpt2, Foxc2, Skil, Cbr3, Procr, Col5a2, Pdlim7, Nnt, Ctla2b, Cdh3, Gng12, Serpini1, Tnc, Shisa5,
Acta1, Flot1, Bgn, Zc3h7a, Tnfrsf10b, Abcb1b, Rnf130, Adamts5, Htr1d, Zmynd8, Cln5, Ltbp1, Tmem209, Chst7, Fyn, Runx3, Stam, Rras2, Pde6d, Ada, Cdh17, Pld2, Zfp764, Mpdz, Aprt,
Fabp7, Tars1, B3galnt2, Mrc2, Prrx1, Psd3, Sars1, Clba1, Plxdc1, Nsmce2, Wfs1, Stbd1, Fam234b, Pvt1, Emp3, Hspb7, Wls, Wdfy1, Mylk, Tpbg, Spint2, Phyhd1, Gdf15, Casp8ap2, Nup107,
Nbl1, Spry1, Ptrh1, Large1, Cars1, Adcy4, Vamp4, Thbd, Wwp1, Dnm3os, Smad9, Serpinb9, Itga5, Prl3d1, Angptl6, Hvcn1, Rgs14, Tubb6, Utp11, Slc25a24, LOC100861722, Fstl3, Crb1, Tgfb1i1, Ifi30,
Tmem267, Snhg16, Tmem63a, Lgr5, Nek7, Gdap1l1, Sgtb, Tanc1, Fcamr, Akip1, Plekho1, Fam114a1, Sdc4, Vamp5, Arl14ep, Iqgap2, Lrrc8c, Yy1, Serpinf1, Fermt2, Bdnf, Fkbp1b, Duoxa1, Nkain4, Fbxo25,
Flt1, Gng10, Mcub, 4933428G20Rik, Wrnip1, Caap1, Prkcd, Cyp2c54, Arhgef10l, Kdelr3, Exo1, Rell1, Pdlim5, Uchl1, Dbn1, Creb3, Lpar4, Wdr1, Nectin1, Reps1, Pilra, Ror2, Dnmt1, Krt7, Fblim1,
Rlf, Mafk, Fpgs, Zeb1, Ptgis, Eea1, Krtap8-1, Gnpda2, H1f9, Tgfb3, Kdr, Igfbp7, Tsc22d1, Pon3, Arhgef5, Edn1, Hmgxb4, Ak5, Erg28, Eef2k, Snx4, Cd96, Zfp52, Wsb1, Cpox,
Tkfc, Maff, Pitpna, Lgmn, Bach2, Gdpd5, Surf6, Ddr1, Galnt2, Snx6, Actr3, Ampd3, Rusc2, Dok1, Mrm1, P3h3, Bmp4, Fam111a, Pbp2, Colec12, Ca6, Il6, Serpinb9b, Klf6, Krt19,
Wbp4, Slc12a6, Cdk18, Ckap4, Rap2c, Hebp2, Pbxip1, Msl3l2, Cxcl14, Gt(ROSA)26Sor, Hoxb2, Tpm1, Sertad1, Itgb5, Flt3l, Fbxw9, Dll1, Txndc17, Herpud1, Col4a5, Il36rn, Ccdc82, Nes, Ptpn9, S100a6,
Klf7, Sla2, Celf4, Fubp1, Vash2, Cd44, Bex3, Slc40a1, Soat2, Snx2, Unc5b, Tifa, Cpe, Cnn3, Mri1, Srpx2, Fez2, Dync1li1, Rab21, Hpcal1, Ski, Zfp758, Slc39a6, Plk2, Zfp948,
Lims2, Ttc28, Ccdc6, Adam24, Cd109, Pdcl3, Mcfd2, Smim3, S100a10, Jam3, Gabrb1, Fgf18, Rnf111, Perp, Qpct, Maoa, Grb10, Utp20, Ash2l, Prmt3, Neo1, Ssr1, Arhgef25, Irak4, Dysf,
Nab2, Rassf5, Rrp7a, Cap1, Serpine1, Rap1b, Apobr, Hs6st2, Nt5el, Pdia6, Cd209b, Ccl2, Slc25a14, Nup37, Col5a1

Genes that go down (1567):
Entpd6, Fdx1, Gda, Txnip, Slc25a28, Trim41, Nudt8, Eef2, Epas1, Atp6v0b, Bkgd, Ndufc1, Ndufaf3, Gsk3a, Ngfr, Cxcl13, Chst15, Gbe1, Acbd6, Map4k4, Emc2, Grhpr, Hsd17b12, Col15a1, Dipk1b,
Il17rc, Tmem129, Pole4, Mdh1, Bbln, Uqcr10, Ddhd2, Ncoa1, Tenm4, Tab3, Hacl1, Usp38, Map3k5, Junb, Mrps2, Sdhb, Chpt1, Pgls, Grina, Ca13, Cyp2f2, Isoc1, Immt, Rbm47, Ndufs8,
Cox7a2, Syt12, Adissp, Cpt2, Psap, Odc1, Mbnl1, Tmed5, Smoc1, L3hypdh, Mmut, Slc22a4, Tlcd1, Uchl4, Cdkn2c, Irf3, Cxxc1, Pomt1, Nap1l4, Smim48, Ppargc1b, Adig, Mpzl2, Chchd7, Tbc1d13,
Mgll, Mtss1, Psma1, Idh3g, Wbp11, Alas1, Adipor2, Ncor1, Polg, Acadsb, Chn1, Bcl6, Extl3, Psmd13, Ndufb3, Ahcyl2, Bckdha, Mob3b, Pgm2, Glud1, Col5a3, Dcph1, Isca2, Pet100, Pex6,
Ctsb, Ctsc, Mlxipl, Iars2, Pank3, Gpr146, Nf2, Prpf8, Ppp2r5b, Psmb7, Lipe, Cyth1, Krt36, Timm8b, Rmc1, Alkbh5, Uros, Nfs1, Ptgr2, H2-K1, Ier2, Sod3, Copz1, Ccdc71l, Coa6,
Tnfaip8, Pinlyp, Eci2, Rarres2, Ddx4, Tshr, Spryd4, Atad3a, Pde4b, Pck1, Gamt, Igbp1, Foxred1, Cela1, Agpat1, Kmt5c, Gdi1, Mpc2, Nus1, Lum, Cyhr1, Klhl24, Lrrc41, Slc25a51, Bpifb5,
Entpd5, Psmb9, Tspan12, Parp16, Mettl17, Rtn3, Mxd4, Cxcl12, Cat, St3gal1, Xdh, Ptges, Ffar2, Phb2, Acot3, Zfp524, Lonp2, Fuom, Dnajc11, Fos, Sdc1, Cox7a1, Dalrd3, Nfkbib, Pnpla2,
Smim12, Lrig1, Ivns1abp, Hibch, Kdm5a, Tdrp, Cyth2, Cyp4b1, Tmcc3, Osbpl11, Etfb, Idh3b, Itpa, Mrps5, Nrg4, Sbno1, Suclg1, Ctdnep1, Acads, Rbpms2, Atp1a2, Dmac1, Tmem14c, Ghr, Timm22,
Egr1, Ndufb11, Dele1, Abhd16a, Nfkbia, Parm1, Tmem186, Med22, Urm1, Cers4, Ube2m, Cox6b1, Dram2, Myo19, Ogdh, Chchd10, Fbxl6, Rb1, Acss2, Aldh4a1, Ufd1, Alg13, Lpin1, Lipt1, Esrra,
Triap1, Tle1, Timm17a, Chchd4, Mrps35, Sidt2, Mcrip2, Acly, Notch1, Atp8a1, Rxra, C3, Gm19531, Aldh9a1, Pcx, Atg101, Ap4m1, Rexo1, Ddx24, Stom, Psme1, Dnajb9, Apoe, G6pdx, Rabggta,
Dgat1, Zscan5b, 2510009E07Rik, Mto1, Hsd17b8, Pmvk, Sqor, Timp4, Dpp3, Pigq, Rhob, Hipk2, Sox18, Slc27a1, Abhd14b, Ptpmt1, Selenbp1, Cavin2, Ndufb6, Cpped1, Ormdl3, Gatd3a, Mertk, Dglucy, Mtf1,
Stard7, Dolk, Sdhd, Mrpl37, Rnf44, Blmh, Lrg1, Acat1, Rpia, Tmem135, Sorl1, Srrt, C1ra, Dusp18, G0s2, Cpeb2, Paqr7, Rbp7, Cdkl2, Cpz, Dapk3, Nudt7, Nudt1, G3bp2, Glrx,
Lamtor1, Ino80c, Trmt10c, Ppa2, Kazald1, Ak3, Slfn3, Egr2, Tmem242, Tmem147, Enpp5, Scrn3, Rhbdl3, Pepd, Rbpms, Pla2g12a, Clca3a1, Pex14, Nsdhl, Igf1, Marc2, Capn1, Atp5f1a, Akr1c14, Slc25a44,
Rilpl2, Htra3, Nmnat3, Ndufa9, Cmpk1, Pgghg, Cox14, Apoc2, Hsd17b4, Ifi27l2a, Tesk2, Ndufs1, Tomm40, Ephx2, Glyr1, Fyco1, Ell2, Rps6kb2, Zbtb20, Mtres1, Ldah, Ndrg2, Taf11, Narf, Txn2,
Acot5, Rffl, Dtx2, Apeh, Pla2g15, Actr1a, Fgf13, Eif4ebp2, Pex16, Lactb, Cartpt, Mrpl19, Dhrs11, Mcts2, Slc46a1, Fbxo8, Mrpl20, Tgm2, Itih5, Comt, Dmtn, Lsm14b, Dmac2, Ndrg3, Btd,
AW112010, Egfr, Atg4d, Pccb, Fkbpl, Qrsl1, Cox5a, Gpt2, Mtor, Setd1a, Chchd6, Tgoln1, Cav1, Larp1b, Ccnl1, Angptl4, Alpk2, Dcaf11, Slc25a10, Fahd1, Mgst2, Clmb, Mlf2, Hcar2, Opa1,
Eif2b1, Elovl3, Echs1, B3galt2, Steep1, Samm50, Pus10, Prkaca, Cep15, Ginm1, Marchf5, Sowahc, Slc1a5, Isyna1, Mfsd8, Tmem268, Serpina3n, Gfm1, Hmgn5, Agtr2, Akt2, Pdcd4, Mrpl9, Idh1, Aifm1,
Ift122, Syne2, Akap1, Coq5, Fgfrl1, Nid2, Mrpl45, Ighv1-12, Arrb2, Clcn2, Fcgrt, Mrps6, Mtarc1, Ppcs, Fgf10, Hpca, Tmem131l, Ubiad1, Ano10, Ndufa10, Coq4, Mterf4, Prodh, Coq7, Stat1,
Sycp3, Adcy6, Acvr1c, Ms4a6b, AU020206, Amy1, Slc22a23, Tnrc6b, Sox6, Pmm1, Cidec, Tysnd1, Nudt13, Mcam, Slc25a39, Mrnip, Cd55, Bcar3, Pak1ip1, Ehhadh, Tefm, Gpi1, Pgap2, Dnaaf5, Casp3,
Mapk6, Cyrib, H1f0, Rcl1, Mrap, Rin2, Eral1, Atl2, Fbxl15, Mrps24, Mrpl53, Spsb3, Med8, Rxrg, Gabarapl1, Dnajc5, Adora1, Sod2, Fkbp2, Trafd1, Mrpl15, Cebpa, Fmo1, Itpk1, Mecr,
Sgta, Ndufb7, Mycbp, Cbr4, Pdpk1, Exosc5, Dcaf4, Foxo4, Timm9, Elac2, Zbtb16, Gnb1l, Dbt, Oxct1, Phlda3, Zfand5, Mmd, Timm44, Cox6b2, Pcdhb21, Vac14, Cog4, Me1, Acad9, Apex2,
Msrb1, Pald1, Eci1, Amacr, Cd320, Tank, Dpf3, Asb13, Hoxa10, Rhbdl1, As3mt, Mc5r, Rdh11, Zfp672, Chst1, Coa3, Hccs, Apip, Cln3, Adh1, Slc4a4, Ubac1, Ermp1, Adrb2, Retnla,
Timm50, Pmpcb, Rbck1, Nudt19, Atp5f1d, Abhd6, Phb1, Mrps23, Cox19, Nhp2, Dppa3, Gdap10, Vipas39, Sdhaf2, Afg1l, Hsdl2, Traf4, Prkrip1, Ptcd2, Hdhd2, Aspa, Wbp2, Ldhb, Tob2, Tex261,
Cenpx, Zp1, Ccser2, Pfkfb1, Psmd11, Sh3glb2, Aox1, Acad11, Ganc, Hsd17b10, Lias, Bambi, Rhou, Arl4a, Fah, Lyrm1, Aoc3, Hp, Abhd15, Paqr4, Ppargc1a, Syn2, Fbrs, Ankrd24, Loricrin,
Cdo1, Cd151, Cd36, Serpina3m, S100a1, Sgk3, Mul1, Acaa1b, Pdha1, Bag3, Kcnk3, Klb, Lsm1, Gucy1b1, Dlst, Alad, Gnai1, Fiz1, Kcnb1, Mtmr4, Gpd1, Mrpl49, Ndufa12, Arxes1, Adhfe1,
Mknk2, Fmc1, Rfng, Unc119, Sparcl1, Get3, Tex2, Mrpl50, Coasy, Ppara, Spg21, Etv3, Pmm2, Cxcl10, Zfp703, Lpcat3, Nipsnap2, Wbp1, Ca5b, Rtn4ip1, Osgin2, Pop7, St3gal6, Phtf2, Mocs1,
Fh1, Lmo4, Asf1b, Mrps12, Spon2, Cp, Eepd1, Dbp, Ear1, Popdc3, Pdss1, Ndufb10, Hmgcl, Hnmt, Rasd1, Pnpt1, Stxbp2, Prcc, Vegfb, Ptprd, Scamp3, Prelid3b, Dhcr7, Atg14, Noct,
Reep6, Ca2, Neurl4, Psme3, Hmox1, Pigyl, Mrpl1, Apcdd1, Coq9, Mrpl34, Aarsd1, Hibadh, Maip1, Sdhc, Apmap, BC029722, Klhl25, Gpt, Prps1, Gpr15lg, Gk, Npy2r, Shmt1, Lrp6, Jmjd8,
Tcn2, Egln3, Ruvbl2, Ago2, Acad8, Smarca4, Hmbs, Hagh, Dld, Fxn, Clptm1, Ndufb9, Bcs1l, Hlcs, Klf13, Gmpr, Deaf1, Hsd11b2, Taf7, 1600014C10Rik, Tmem45b, Rcor1, Vldlr, Brd2, Rab5if,
Apoc1, Tmem50b, Nt5m, Mc1r, Fastkd5, Ivd, Ubap1, Ubqln1, Fbxo9, Aldh6a1, Hmgcs1, Hmg20a, Orm1, Acad10, Slc25a11, Dusp22, Cmc2, Mboat7, Dexi, Sec16b, Hoxb8, Susd2, Nkiras2, Rnf123, Asb8,
Ergic2, Timm10, Zfp385a, Coa7, Skic2, Zfp423, Atxn7l1, Sbk1, Pcbp2, Cited4, Cirbp, Adamtsl4, Rreb1, Plin2, Nrde2, Comtd1, Apoc3, Sirt3, Ptov1, Rab38, Serhl, Uqcrh, Stx18, Sun2, Commd9,
Greb1, Ogfod2, 1810021B22Rik, Bckdhb, Ap1b1, Slc16a6, Hopx, Lpgat1, Mrps22, Cables1, Cluh, Ndufv2, Nrip1, Ndufs7, Mal2, U2af1l4, Med12l, Blvra, Cbr2, Atp5mf, Tfb1m, Tkt, Sft2d2, Pradc1, C9orf72,
Tapbp, Zfp189, Zfyve21, Plin5, Sord, Ptprc, Tmem243, Hnrnpc, Glyctk, Srebf1, Gstm7, Mrps34, Sult1a1, Tmem101, Cpeb3, Hsd17b11, Ctr9, Ciao3, Kif13a, Ap1g2, Sorbs1, Pex39, Map3k11, Clybl, Mrpl14,
H6pd, Arhgap24, Pbx2, Rad51d, Tmem185a, Cyc1, Nnmt, Mbd6, Tesk1, Miga2, Araf, Arrb1, Sulf2, Tmt1b, Plbd1, Sardh, Cyp27a1, Mid1ip1, Ncbp2as2, Mest, Plod1, Pag1, Sec24c, Mt1, Slc1a3,
Pxmp2, Pzp2, Cerk, Msra, Acsl1, Cdip1, Pop5, Cisd1, Ear2, Trak1, Pwwp3a, Lbp, Zscan26, Znhit3, Gsn, Alg9, Slc16a1, Grtp1, Mrpl44, Mccc1, Zfp106, Bag4, Taldo1, Eomes, Hadh,
Fam110c, Mapkbp1, Cenpm, Clstn3, Mmachc, Tomm6, Cdc27, Ssbp4, Pemt, Penk, Dus1l, Prune1, Mpdu1, Fbxo45, Pin1, Slc44a3, Spag1, Ppp1r1a, LOC100861853, Macrod1, Cib2, Nme4, Rab5c, Ccnd3, Galt,
Atg2a, Pex7, Rnf10, Echdc2, Csad, BC004004, Psmd3, Fbxo32, Mtx2, Ciao1, Ces1d, Ddt, Stat3, Thrsp, Lgals4, Slc5a6, Clpp, Cnnm2, Nploc4, Tmem176a, Mrps26, Mavs, Armcx4, Nelfcd, Mrpl35,
Angptl8, Aldh1l1, Mif4gd, Atp5f1b, Rmdn1, Nnat, Chchd3, Heph, Safb2, Ppp2r5d, Gys2, Tax1bp1, Nr1d1, Tmem60, Lppos, Lgals3bp, Tm7sf2, 2310061I04Rik, Hprt1, Mrpl10, Cul4b, Ca11, Zfp771, Cxcl1, Brwd3,
Mindy1, Ogn, Ciapin1, Mgst1, Ubqln4, Cbx4, Plin4, Cyp51, Arxes2, Med16, Zfp91, Pycr3, Ltc4s, Adtrp, Scd1, Pla2g6, Mapkapk2, Msrb2, B3galt1, Gphn, Tbrg4, Gm5617, Oxa1l, Rad23a, Tubg1,
Nt5dc2, Trp53inp1, Tob1, Pex5, Pex13, Micos13, Gcdh, Etfdh, Rgs2, Pigp, Pparg, Kdm7a, Jarid2, Hacd3, H1f2, Trrap, Slc6a4, Taf6l, Hycc2, Fign, Six1, Dhrs4, Ndufb8, Ecsit, Atpaf2,
Gyg1, Hspbp1, Zhx1, Rtf2, Hpx, H3c15, Mt4, Gbp3, Mpst, Slc31a1, Phpt1, Saa3, Tcf7l2, Rex1bd, BC003965, Slc12a7, Psmd1, Ptp4a1, Polrmt, Mrpl55, Tspan7, Bag6, Clock, Fhl1, Cyp2a12,
Tmem70, Snrk, Pnkd, Mrpl16, Gprc5c, Kif21a, Numa1, Cox4i1, Lcn2, Micos10, Ufsp1, Fasn, Mrpl12, Zbtb44, Slc7a10, Acat2, Supv3l1, Gprc5b, Rdh12, Ints4, Slc16a2, Rassf3, Gadd45gip1, Adrb3, Ccl9,
Cavin1, Elof1, Usp19, Ebf2, Dedd2, Timm13, Sdha, Mvd, Acox1, Dlat, Retn, C1qtnf12, B9d2, Gramd1a, Idh3a, Bscl2, Mmd2, Tmigd1, Raf1, Slc27a4, Slc25a42, Gdpd2, Ss18l2, Slc2a3, Aplp2,
Wdr86, Mt2, Rps6ka1, Nolc1, Pfkfb3, Chp1, Mcee, Cdadc1, Ptges2, Ddx6, Rdh13, Fzd4, Rhot2, Uqcrc2, Sh2b2, C1s1, Qdpr, Coxfa4, Pus3, A530016L24Rik, Rab4a, Ehd2, Crtc2, Fmo2, Slc24a3,
Acer2, Agt, Hebp1, Timm29, Adipoq, Tusc2, Jagn1, Atp5me, Kmt5a, Nepn, Rab1b, Slc25a26, Ninj1, Ube2a, Hspa12b, Retreg2, Abcg1, Ndufaf5, Psma6, Wipi1, Pfkl, Xab2, Bpnt1, Rgcc, Dpy30,
Tmem192, Glul, Cox8b, C030006K11Rik, Mrps18a, Mrps11, Ptk2b, Ctsf, Wfikkn1, Acsf3, Rnaseh2c, Ndufa6, Dgat2, Iffo2, Eif2b4, Gata6, Nampt, Enpep, Gys1, Miip, Tiparp, Nkiras1, Cfd, Ndufb5, Dag1,
Coq3, Ndufs5, Spon1, Hpgd, Gucd1, Rmdn3, Huwe1, Acacb, Ndufaf4, Fxyd1, Grpel1, Timm8a2, Rnpep, Gbp2, Itga6, Pgp, Ndufb2, Mettl28, Sgcd, Pde6c, Por, Nras, Plxnd1, Ei24, Tfpt,
Gale, Rora, Resf1, Ly6h, Zdhhc7, Atp6v1a, Mtch2, Ipo11, Etfbkmt, Slc25a35, Ca4, Tmem176b, Atg16l1, Bltp2, Ctsd, Hmg20b, Mrpl36, Man1a, Usp10, Gria4, Acadl, Eif2b5, Ndufv3, Acyp2, Ndufc2,
Aco2, Cmbl, Mlx, Mrpl11, Higd2a, Fkbp4, Abca1, Sigmar1, Gnb5, Osbpl1a, Slc25a23, Dnajc15, Abcb8, Prkag2, Urod, Vwa8, Acadvl, Cyb561d2, Tspo, Echdc1, Usp2, Chrdl1, Abhd1, Ankrd17, Abhd5,
Cyb5a, Slc2a4, Psen2, Pdhb, Tmem134, Mrps9, Bap1, Ndufs6, Pnpla6, Cd99l2, Ppp5c, Trp53inp2, Ttyh2, Fam117a, Wnk4, Ap1g1, Etfrf1, Septin9, 2010003K11Rik, Itga7, Nme3, L2hgdh, Uqcrc1, Steap4, Rab40b,
Cav2, Mrpl18, Slc25a17, Sfxn2, Pank1, Agpat3, Plaat3, Pex19, Hdhd3, Eif4e3, Cdc34, Scarb1, Mkks, Naa10, Haus3, Stat5a, Fastk, Hsd11b1, Pafah2, Naa40, Map3k1, Trf, Fbxw5, Abcd2, Emc6,
Ltbr, Pdk2, Apoc4, Dhx40, Qki, Rabl6, Pex3, Lcor, Aldh1a7, Eaf2, Prdx3, Rbp4, Pex11a, Pde4dip, Psme4, Wdr6, Cyb5b, Casp1, Slc25a20, Lman2, Oxnad1, Scara5, Pgd, Lamtor4, Fbxo33,
Slc25a46, N4bp2l1, Dmrt2, Ppp2r1b, Dapk1, H4c8, Rnf167, Zfp768, Lrpprc, Natd1, Bnip3l, Ywhab, Map3k6, Dhrs7b, Cutc, Nos3, Decr1, Mc2r, Tspan14, Ca3, Vdac1, Emc4, Hadha, Mgst3, Slc25a19,
Tmem11, Bcl2l13, Ogfod3, Rmnd5a, Ifitm2, Mrps31, Ecrg4, Opa3, Oplah, Sfxn1, Etfa, Zbtb11os1, Cox8a, Cd34, Ppif, Ppm1m, Foxo1, Ak2, Pim3, Pnpla8, Gnptab, Mrpl38, Cdc25a, Nrros, Ppa1,
Tufm, Afg3l2, Ube4a, Mfn2, Endog, Ciao2a, Adamts15, Aco1, Pxmp4, Pkig, Vps52, Ggt5, Cog8, Lss, Gpd2, Mpp7, Dnaaf11, Uqcrfs1, Cs, Tmbim4, Exoc6, Lipg, Gstz1, Echdc3, Nrp1,
Abhd10, Scd2, Iftap, Tmem216, Nr1h3, Rab3d, Tfrc, Col6a1, Acaa1a, Ubr3, Wfdc21, Ptk6, Osr2, Plod2, Mcat, Wdr83, Abat, Lsm2, Lama4, H2-Q10, Uba1, Cox15, Pdxp, Tmem120b, Akr7a5,
H4c9, Klf5, Nudt5, Klf9, Ubxn8, Smim26, Zbtb7a, Zfyve26, Trap1, Crat, Letm1, Ccne1, Cfap68, Il15ra, Rbks, Ubl3, Lgals12, AI464131, Mlycd, H2bc4, Cd1d1, Dlc1, Cxcl16, Ces1f, Abcb6,
Ndufa5, Kyat3, F7, Itpka, Mdh2, Impdh1, Frmd4b, Scand1, Acp5, Cbr1, Mrps7, Clpx, Serpina3c, Poldip2, Zfp36, Cab39l, Irs1, Peg3, Nfatc3, Cfap410, Qsox1, Zfpl1, Ndufaf1, Abhd3, Pcmtd1,
Acaa2, Chd4, Bcl2l10, Aqp7, Agl, Supt6, Ubap2l, Sephs2, Bcat2, Dhx32, Nmnat1, Flad1, Trpt1, Mlec, Coq6, Ptgr3, Emc9, Mtmr1, Slc35a4, Ndufa11, Itih4, Acadm, Letmd1, Brca1, Iigp1,
Gnpat, Drg2, Tst, Pik3r1, Uqcc1, Enpp2, Mrpl32, Ell, Ndufv1, Retsat, Dnaja2, Mrps30, Nipsnap1, Mtfp1, Phf12, Dbi, Wdr62, Ndufa8, Xrcc6, Tecr, Nadk, C2cd2l, Sucla2, Mrrf, Fam107b,
Txndc11, Tmem53, Atxn2, Inca1, Reep5, Ighm, Hint2, Smpd1, Fem1a, Nt5c2, Nabp1, Mrpl58, Ing4, Atp6v0a1, Cdk12, Matn2, Homer2, Ndufs2, Sesn1, Acvr2b, Ap5m1, Fastkd1, Trim25, Mrpl47, Tars2,
Apln, Baiap2, Tinag, Hexim1, Ilrun, Fars2, Aldh2, Psmb6, Smpd2, Gbf1, Gria3, Net1, Gstk1, Cldn1, Sh3bgrl2, Mocs2, Abhd17a, Ech1, Aldoa, Mrpl3, Stk16, Tgs1, Pgrmc2, Ahsg, Mycs,
Sort1, Elovl4, Gfm2, Vgll4, Krt10, Prxl2a, Atg13, Irs2, Creld1, Prlr, Znhit1, Cipc, Apool, Ldb2, Pcca, Tm9sf4, Mrpl46
